NR5A2 KD HUMAN GSE47803 CREEDSID GENE 1818 UP
Homo sapiens, ChEA3 benchmark signatures

Content: genes that go up after a single transcription factor is knocked out, knocked down or overexpressed (GEO study)

Genes (335):
ABCA1, ABCB6, ABCC2, ABCC3, ABHD4, ACKR2, ACOX2, ADM, AHR, AKR1B10, AKR1C3, AKR1C4, ALDH1A3, ALDH3A1, ALPP, ANKRD1, ANKRD29, ANXA1, AOC4P, ARHGDIB, ARID3A, ASNS, ATG4A, ATOSA, B4GALT1,
BAIAP2L1, BAMBI, BATF, BATF2, BCAS1, BCL3, BCYRN1, BHLHE40, BIK, BLOC1S6, BLZF1, BRI3, BTG2, BTG3, C1GALT1, CAPN8, CAPN9, CARD10, CCBE1, CCL5, CCN1, CCNYL1, CD58, CDH3, CDKN2B,
CEACAM1, CEACAM5, CEACAM6, CEMIP, CEMIP2, CFAP74, CFB, CGN, CHPF, CKAP4, CLCF1, CLDN1, CMKLR2, CNN2, COBLL1, COL5A2, COMTD1, CRISPLD2, CROT, CSRP1, CST6, CXCL8, CYB5R1, CYP1A1, CYP1B1,
CYSRT1, DAPK3, DAPP1, DDIT4, DDX51, DEFB1, DENND11, DHRS3, DUSP19, EDN1, ELF3, ELL2, EMP1, ENC1, EPAS1, EPDR1, EPHA1, ERP27, ERRFI1, FAM174B, FAM43A, FBXO32, FGD3, FLRT3, FSTL3,
FTH1, GABARAPL1, GAL, GALNT18, GBP1, GBP2, GBP4, GDF15, GLRX, GPRC5A, GPX2, GPX3, H19, HCCS, HCP5, HLA-A, HLA-B, HLA-H, HSD17B7, HSH2D, HSPB8, IDH1, IER3, IER5, IFI27,
IFI30, IFI44, IFI44L, IFIT2, IFIT3, IFNB1, IFNGR1, IFNL1, IFNL2, IGF2BP2, IL18, INHBB, INPP4B, ITCH-IT1, ITGA5, ITPK1-AS1, ITPRIP, JUN, KCTD20, KIAA0513, KLF2, KLK6, KRT13, KRT17, KRT23,
KRT7, KRT80, KRT81, KTN1, L3HYPDH, LAMC1, LCN2, LCP1, LGALS3BP, LGALS9, LHFPL2, LIF, LIMA1, LITAF, LMCD1, LMOD3, LOXL4, LRRC8A, LRRFIP1, LTBR, MALL, MARCKS, MARS1, MBD4, MCMDC2,
METTL21A, MICB, MIGA1, MOV10, MR1, MTMR6, MUCL1, MVP, MX2, MXD1, MYADM, MYEOV, MYH9, MYO1B, NABP1, NFE2L2, NKD2, NLRP8, NMB, NOCT, NOL6, NPC1, NRP1, NT5E, NTN4,
NUBPL, OPTN, PAM, PDLIM1, PEDS1, PEDS1-UBE2V1, PELO, PFKFB3, PIEZO1, PITPNM1, PITX1, PLA2G10, PLLP, PLPP1, PPL, PPP1R15A, PSG9, PTGER4, PTGR1, PTPN12, PTPRK, PXDN, QSOX1, RAI14, RAP1GAP,
RASD1, RASGRP1, RBMS1, RFTN1, RGS16, RHBDL2, RN7SK, RN7SL1, RND1, RND3, RNFT1, RRAS, RSAD2, S100A8, S100A9, S100P, S1PR3, SAMD4A, SAMD9, SAMD9L, SAT1, SCARB1, SCNN1A, SEMA3B, SEMA3E,
SERPINA3, SERPINB1, SERPINH1, SH3D19, SLC11A2, SLC15A3, SLC22A23, SLC29A3, SLC35C1, SLC35E1, SLC41A2, SLC45A3, SLC48A1, SNAR-A1, SNORA70, SOX21, SOX9, SPATS2L, SPINK4, SPOCK1, SPRR1A, SPRR3, SRXN1, ST14, ST3GAL1,
STAT4, STK39, STRA6, STX1A, STX3, TACSTD2, TARS1, TAX1BP3, TGFB2, TGFBI, TMEM132A, TMEM139, TMEM140, TMEM40, TMPRSS2, TNF, TNFAIP3, TNFRSF1A, TNFRSF21, TNFSF10, TNS3, TP53INP1, TP63, TPK1, TRIB1,
TRMT10A, TSC22D2, TSKU, TSLIG3A, TSPAN1, TSPAN3, TTYH3, TUBA4A, TUFT1, TXNRD1, UBD, UGT1A6, UPK3B, USP49, VASN, VSIG2, WARS1, WDFY1, WDR74, WWC3, XAF1, XRCC2, XTBD1, YRDC, ZBTB43,
ZDHHC7, ZNF14, ZNF281, ZNF394, ZNF486, ZNF652, ZNF682, ZNF69, ZNFX1, ZYX
